Gene list: Rimonabant (Hydrochloride)_RKO
Species: Homo sapiens
Database: Harmonizome dataset Tahoe Therapeutics Tahoe 100M Perturbation Atlas
Description: Rimonabant (Hydrochloride) perturbation in RKO cell line (Tahoe Therapeutics)
Set type: drug perturbation
Association: gene-drug perturbation associations by differential expression of gene following drug perturbation
Measurement: gene expression by RNA-seq

Increased expression (100):
- UBR5 (ubiquitin protein ligase E3 component n-recognin 5)
- ACTG1 (actin gamma 1)
- ITGB1 (integrin subunit beta 1)
- OGA (O-GlcNAcase)
- NUP58 (nucleoporin 58)
- LAMB3 (laminin subunit beta 3)
- USP3 (ubiquitin specific peptidase 3)
- KDM3A (lysine demethylase 3A)
- IGF2BP2 (insulin like growth factor 2 mRNA binding protein 2)
- RLF (RLF zinc finger)
- ZNF292 (zinc finger protein 292)
- ELL2 (elongation factor for RNA polymerase II 2)
- UBA6 (ubiquitin like modifier activating enzyme 6)
- ERO1A (endoplasmic reticulum oxidoreductase 1 alpha)
- PSME4 (proteasome activator subunit 4)
- ADAM9 (ADAM metallopeptidase domain 9)
- RAD21 (RAD21 cohesin complex component)
- TXNRD1 (thioredoxin reductase 1)
- TPD52 (tumor protein D52)
- PPP2R2A (protein phosphatase 2 regulatory subunit Balpha)
- BHLHE40 (basic helix-loop-helix family member e40)
- KMT2C (lysine methyltransferase 2C)
- ADAM17 (ADAM metallopeptidase domain 17)
- MAP4K5 (mitogen-activated protein kinase kinase kinase kinase 5)
- ATP13A3 (ATPase 13A3)
- RASA2 (RAS p21 protein activator 2)
- NCKAP1 (NCK associated protein 1)
- RB1CC1 (RB1 inducible coiled-coil 1)
- FOXO3 (forkhead box O3)
- BTAF1 (B-TFIID TATA-box binding protein associated factor 1)
- MAP2K1 (mitogen-activated protein kinase kinase 1)
- USP9X (ubiquitin specific peptidase 9 X-linked)
- SPAG9 (sperm associated antigen 9)
- ZFAND3 (zinc finger AN1-type containing 3)
- KMT2E (lysine methyltransferase 2E (inactive))
- NPM1 (nucleophosmin 1)
- PRKRIP1 (PRKR interacting protein 1)
- CDK17 (cyclin dependent kinase 17)
- SNX9 (sorting nexin 9)
- SMURF2 (SMAD specific E3 ubiquitin protein ligase 2)
- NAMPT (nicotinamide phosphoribosyltransferase)
- RNF145 (ring finger protein 145)
- RBM39 (RNA binding motif protein 39)
- GOLGA4 (golgin A4)
- CHD1 (chromodomain helicase DNA binding protein 1)
- STC1 (stanniocalcin 1)
- EEF1A1 (eukaryotic translation elongation factor 1 alpha 1)
- MARCHF6 (membrane associated ring-CH-type finger 6)
- RNMT (RNA guanine-7 methyltransferase)
- ETS1 (ETS proto-oncogene 1, transcription factor)
- YEATS2 (YEATS domain containing 2)
- SREK1 (splicing regulatory glutamic acid and lysine rich protein 1)
- WAC (WW domain containing adaptor with coiled-coil)
- WDR45B (WD repeat domain 45B)
- MAST4 (microtubule associated serine/threonine kinase family member 4)
- SET (SET nuclear proto-oncogene)
- KDM6A (lysine demethylase 6A)
- SBF2 (SET binding factor 2)
- MYH9 (myosin heavy chain 9)
- PUM2 (pumilio RNA binding family member 2)
- RBM33 (RNA binding motif protein 33)
- NIPBL (NIPBL cohesin loading factor)
- ZMYM2 (zinc finger MYM-type containing 2)
- SEPTIN7 (septin 7)
- YTHDC1 (YTH N6-methyladenosine RNA binding protein C1)
- DHX15 (DEAH-box helicase 15)
- RTN4 (reticulon 4)
- NEK7 (NIMA related kinase 7)
- FOXJ3 (forkhead box J3)
- PTBP2 (polypyrimidine tract binding protein 2)
- ANXA5 (annexin A5)
- SRPK2 (SRSF protein kinase 2)
- TSC22D2 (TSC22 domain family member 2)
- NAA35 (N-alpha-acetyltransferase 35, NatC auxiliary subunit)
- MTF2 (metal response element binding transcription factor 2)
- ZEB1 (zinc finger E-box binding homeobox 1)
- PTK2 (protein tyrosine kinase 2)
- P4HA1 (prolyl 4-hydroxylase subunit alpha 1)
- PHIP (PHIP subunit of CUL4-Ring ligase complex)
- CKAP5 (cytoskeleton associated protein 5)
- ECPAS (Ecm29 proteasome adaptor and scaffold)
- PRRC2C (proline rich coiled-coil 2C)
- HELZ (helicase with zinc finger)
- LRRC8C (leucine rich repeat containing 8 VRAC subunit C)
- GARS1 (glycyl-tRNA synthetase 1)
- NFKBIZ (NFKB inhibitor zeta)
- RAB18 (RAB18, member RAS oncogene family)
- FAR1 (fatty acyl-CoA reductase 1)
- ZFC3H1 (zinc finger C3H1-type containing)
- CNOT2 (CCR4-NOT transcription complex subunit 2)
- HIF1A (hypoxia inducible factor 1 subunit alpha)
- TAF1D (TATA-box binding protein associated factor, RNA polymerase I subunit D)
- WDR43 (WD repeat domain 43)
- KDM2A (lysine demethylase 2A)
- MYL6 (myosin light chain 6)
- MKLN1 (muskelin 1)
- TPR (translocated promoter region, nuclear basket protein)
- ECT2 (epithelial cell transforming 2)
- XPO1 (exportin 1)
- FXR1 (FMR1 autosomal homolog 1)

Decreased expression (100):
- SEMA3A (semaphorin 3A)
- ZNF438 (zinc finger protein 438)
- FRMD6 (FERM domain containing 6)
- DLC1 (DLC1 Rho GTPase activating protein)
- MT2A (metallothionein 2A)
- HMGA2 (high mobility group AT-hook 2)
- HDAC9 (histone deacetylase 9)
- ARHGAP22 (Rho GTPase activating protein 22)
- NAV3 (neuron navigator 3)
- NABP1 (nucleic acid binding protein 1)
- FRMD4A (FERM domain containing 4A)
- SP100 (SP100 nuclear body protein)
- RPS6 (ribosomal protein S6)
- IFI16 (interferon gamma inducible protein 16)
- ABL2 (ABL proto-oncogene 2, non-receptor tyrosine kinase)
- HSP90AA1 (heat shock protein 90 alpha family class A member 1)
- BNC2 (basonuclin zinc finger protein 2)
- IMMP2L (inner mitochondrial membrane peptidase subunit 2)
- ADAMTS6 (ADAM metallopeptidase with thrombospondin type 1 motif 6)
- TMSB10 (thymosin beta 10)
- EXT1 (exostosin glycosyltransferase 1)
- SAMD4A (sterile alpha motif domain containing 4A)
- SLC38A2 (solute carrier family 38 member 2)
- RPL35A (ribosomal protein L35a)
- HERC4 (HECT and RLD domain containing E3 ubiquitin protein ligase 4)
- FLNB (filamin B)
- PBX3 (PBX homeobox 3)
- ZSWIM6 (zinc finger SWIM-type containing 6)
- EIF4G3 (eukaryotic translation initiation factor 4 gamma 3)
- INTS6 (integrator complex subunit 6)
- FTL (ferritin light chain)
- RAD51B (RAD51 paralog B)
- TTR (transthyretin)
- PCNX4 (pecanex 4)
- ALCAM (activated leukocyte cell adhesion molecule)
- EGR1 (early growth response 1)
- PTPRG (protein tyrosine phosphatase receptor type G)
- SUPT3H (SPT3 homolog, SAGA and STAGA complex component)
- MAPKAP1 (MAPK associated protein 1)
- RPLP1 (ribosomal protein lateral stalk subunit P1)
- MCTP1 (multiple C2 and transmembrane domain containing 1)
- NAV2 (neuron navigator 2)
- TPT1 (tumor protein, translationally-controlled 1)
- WNT2B (Wnt family member 2B)
- FHIT (fragile histidine triad diadenosine triphosphatase)
- MTAP (methylthioadenosine phosphorylase)
- RPS8 (ribosomal protein S8)
- RPS19 (ribosomal protein S19)
- EFNB2 (ephrin B2)
- PITPNC1 (phosphatidylinositol transfer protein cytoplasmic 1)
- RPL31 (ribosomal protein L31)
- HMGA1 (high mobility group AT-hook 1)
- RPS24 (ribosomal protein S24)
- ZBTB20 (zinc finger and BTB domain containing 20)
- LPP (LIM domain containing preferred translocation partner in lipoma)
- RPL12 (ribosomal protein L12)
- CAST (calpastatin)
- RIGI (RNA sensor RIG-I)
- DGKI (diacylglycerol kinase iota)
- GAPDH (glyceraldehyde-3-phosphate dehydrogenase)
- MMAB (metabolism of cobalamin associated B)
- SLC20A2 (solute carrier family 20 member 2)
- RPL34 (ribosomal protein L34)
- RAB7A (RAB7A, member RAS oncogene family)
- RPLP2 (ribosomal protein lateral stalk subunit P2)
- MTHFD1L (methylenetetrahydrofolate dehydrogenase (NADP+ dependent) 1 like)
- STAT1 (signal transducer and activator of transcription 1)
- RPL35 (ribosomal protein L35)
- RPL9 (ribosomal protein L9)
- RPL11 (ribosomal protein L11)
- RPL8 (ribosomal protein L8)
- TCF12 (transcription factor 12)
- RPL23 (ribosomal protein L23)
- AEBP2 (AE binding protein 2)
- RPS21 (ribosomal protein S21)
- HNRNPA2B1 (heterogeneous nuclear ribonucleoprotein A2/B1)
- PHF14 (PHD finger protein 14)
- MYRFL (myelin regulatory factor like)
- SAMD12 (sterile alpha motif domain containing 12)
- SIPA1L1 (signal induced proliferation associated 1 like 1)
- EXOC4 (exocyst complex component 4)
- CUX1 (cut like homeobox 1)
- DENND1A (DENN domain containing 1A)
- RASAL2 (RAS protein activator like 2)
- GALNT18 (polypeptide N-acetylgalactosaminyltransferase 18)
- ITPR2 (inositol 1,4,5-trisphosphate receptor type 2)
- IFI6 (interferon alpha inducible protein 6)
- RPLP0 (ribosomal protein lateral stalk subunit P0)
- RPS25 (ribosomal protein S25)
- KRR1 (KRR1 small subunit processome component)
- PDIA3 (protein disulfide isomerase family A member 3)
- HSPD1 (heat shock protein family D (Hsp60) member 1)
- DNAJA1 (DnaJ heat shock protein family (Hsp40) member A1)
- RPL30 (ribosomal protein L30)
- ASAP1 (ArfGAP with SH3 domain, ankyrin repeat and PH domain 1)
- ASPH (aspartate beta-hydroxylase)
- PLSCR1 (phospholipid scramblase 1)
- COL27A1 (collagen type XXVII alpha 1 chain)
- ANK2 (ankyrin 2)
- ERC1 (ELKS/RAB6-interacting/CAST family member 1)
